Streptozotocin
Homo sapiens, Enrichr library LINCS L1000 Chem Pert Consensus Sigs

Set type: genes differentially expressed after treatment with a drug or compound
Resource: https://maayanlab.cloud/sigcom-lincs/#/Download

Up-regulated or higher (246):
MXRA5, FGF13, CHST15, GINS2, MAF, ZNF586, NEK2, PMP22, ANP32E, TLR4, MRTFB, SLC4A4, CASP10, POLR3K, LGALS1, ENC1, ADARB1, DET1, PTGER2, GNE, PLCL1, KBTBD11, ICAM2, MGP, KIF14,
PIGP, SCD5, COL6A3, CTSH, NANOG, CHN2, HOMER1, MAGED1, ACTA2, CLC, EED, SPOCK1, ARMCX6, SATB2, AKT3, GNAQ, OAS3, KIF20A, SMS, ATF5, CPA3, MX2, ASRGL1, ITM2A, TNS3,
PDGFC, IFI6, EFNB2, VCAN, SEPHS1, SLC26A2, PTCH1, ZC3HAV1, PNMA2, PELI2, IL6ST, NUP37, SLC35F2, MYH10, NUDT4, POLE2, SPAG16, ISG15, EGR3, CDKN2C, BCL2A1, AKR7A2, PRKCB, LDB2, ZMYM2,
NDC80, NAAA, KCNJ16, POSTN, CLEC11A, SUV39H1, RPA3, FCGBP, ADD1, ZNF264, MTA1, SEH1L, ATXN1, CLCA1, BLM, IGFBP5, HEPH, KLK3, HOXA10, TACSTD2, CKB, DNAJA3, NCAPD3, CCNE2, CLIC4,
PLAAT3, CDH11, EPS8, COL1A2, SLC2A4RG, ZNF512B, ZBTB18, C3AR1, CTSG, ABCC4, G3BP2, ADH5, PIN1, OAS1, ZNF211, PRIM1, PEG3, CCNA2, CHSY1, ALDH1A2, PBX1, MRPL57, LUM, COLEC12, MITF,
ARHGAP6, SMARCA1, INAVA, NFIB, DAPK1, SPDEF, CDC20, DKK1, IMPA2, ADGRF5, UBE2C, ULK2, PROM1, CEACAM1, SLC75A1, PLBD1, MRPL23, PTPRD, HACD1, HS2ST1, SMYD2, AK4, GLB1L2, SMPDL3A, PCNA,
SRRM1, A2M, ZSCAN18, CCNB2, BARD1, ANKRD10, S100A10, TRIM44, TFF3, FARP1, RAB40B, SLC27A2, HOXC10, POLR1D, HNMT, MSMB, ZW10, FLRT3, GNA11, TMSB15A, DCHS1, QPCT, TESC, GNG4, HSD11B2,
COCH, TM4SF1, CNIH4, MARCKSL1, TMX4, EXOSC8, PLIN2, TYMS, IFI44L, SERPINA1, MEX3D, NID2, SLC2A10, NELL1, CHMP4A, CADPS2, SULF1, OARD1, ZNF32, TJP2, VPS28, EGR2, NME4, ARL6IP1, CDKN1B,
RCAN1, VNN1, IFIT1, SFTPA2, NFATC3, NOTCH2NLA, MARCKS, PRG2, ICA1, SAMSN1, GPR183, AKAP1, DLD, PLK1, EFHD1, SPAG5, THBS1, NPY, HERC6, KANK1, CHPT1, IGF1, BUB1, SPARC, BCAS1,
CENPU, ALDH3A2, LAMC1, TLE2, CPVL, TPX2, C2CD5, COL3A1, MANSC1, KLK2, ELOB, LSM5, ARMCX2, EMP2, CXCL14, ZBTB10, TIMM9, NID1, RASSF2, FOXF1, DIAPH2

Down-regulated or lower (245):
TNNT1, HSPA4L, FTH1, HSPA1A, PDE10A, SQSTM1, PIK3CA, GFPT1, HSPA8, GSDME, CXCL8, MAPRE2, RTN1, MMP3, KLF6, AHSA1, CD55, HSPA4, ATF3, TMEM259, BLNK, CYP17A1, CDKN1A, DNAJB6, TGFBI,
CXCL2, CRABP2, PSMD2, RAB11FIP1, SLPI, GRB7, PIK3IP1, KRT6A, TES, CBLB, FBN2, SH3BGRL3, CLU, CSRP2, LTB, SNX3, RHCG, ACKR1, RUNX3, ASNS, EIF5B, SERPINB5, S100A14, AKR1B1, CDC25B,
REG1A, YPEL5, GRN, NR3C1, SERINC3, STK17A, BPGM, ADCY7, GC, ANGPTL4, DNAJC6, PLEKHM1, NCAM1, GRK5, RGS5, PPOX, HSPA6, SERPINB3, IDH1, CCL5, TGFA, AHNAK2, MRPL18, GRIA2, RGS2,
KLK8, GSTA1, ST6GALNAC4, TRIB3, WBP2, GPRC5A, MOCOS, DDIT3, BMP2, EML3, CYP1B1, APMAP, CYB5A, FOXD1, PTGS2, BAALC, CRCT1, SHOX2, LY6D, KRT16, GDF15, GBP2, FOLR1, GCLM, RGS3,
LGR5, L1CAM, FOS, CYP2E1, PLXND1, TNFRSF1A, ALB, GPNMB, ADH1B, CCN5, HMGCS1, LAMB3, HMOX1, SERPINB4, GLIPR1, TMEM45A, HOXB7, MSMO1, IFI30, SPRR3, COXFA4L2, IL32, AKR1B10, GNLY, SPRR1B,
MXI1, NOTCH3, PROCR, YBX3, TKT, FAM117A, FOSB, NR2F6, KRT13, SDC1, FGFBP1, ALDOB, FADS3, NRCAM, FOSL1, ABLIM1, KRT14, DDIT4, PEA15, SERPING1, HMGCS2, MEOX2, CD40, GADD45A, HSPH1,
PIK3CD, SPRR2B, STC2, CASP2, MID1IP1, VTN, KRT17, MECOM, GLRX, GAS6, E2F2, RGS20, PSAP, PCSK5, PIR, TMOD3, PLK2, UBE2B, BCAM, TNIP1, GPX1, DSG3, SYBU, KLF5, UCP2,
TCL1A, SCG5, LPCAT1, RAB29, ASS1, SERPINI1, CD44, MBOAT7, LYPD3, SLC1A3, SPRR1A, HOXB6, HSPA5, KRT6B, SERPINB2, DEPP1, SLC6A8, CD79A, KCNK3, PLVAP, PTHLH, ALCAM, SUPV3L1, PERP, SERPINB1,
PSD4, CHGB, PBXIP1, CCDC69, INA, RGCC, CSTA, INSIG2, FMO3, BTG2, MMP10, APBB2, HOXB2, LBP, PLTP, CHAC1, TRIM29, PLD3, PSMF1, MICB, STMN2, S100A2, AQP3, SST, GPX3,
SNCG, CTSA, ACKR3, MYO1B, PI3, RABAC1, TXNL1, CHI3L1, HLA-DQA1, EIF5A, LRRFIP1, ZNF165, PFKM, TPD52L1, UCHL1, HMGA1, CEP57, EFEMP1, GCH1, ENO2
